CPC007 PC3 24H-trichostatin a-10.0
Homo sapiens, Enrichr library LINCS L1000 Chem Pert

Set type: genes differentially expressed after treatment with a drug or compound
Resource: https://clue.io/

Up-regulated or higher (235):
CDK10, TOP3A, AMDHD2, MT1G, H2AX, ZNF586, FAS, PIN1P1, WASHC3, REX1BD, H2BC4, CPNE3, ASB4, EXOC7, DUSP5, TMEM97, C11orf71, KPNA6, TDRD3, COL6A3, SRCAP, PIGF, FBXO42, MEIS3P1, NEU2,
DSC3, CEACAM1, CCNA1, PRCP, AKR1C2, VWA7, CCHCR1, PPP2R5D, ZNHIT2, PPP1R3D, BCL7B, NCR3, GP9, BEST2, INPP1, COL18A1, SLC2A6, AOX1, ARF3, CXCL5, GUCY1B1, KCTD14, ANKMY1, COPS7B, GUCY1B2,
TCP10L3, AK2, ANP32A, FBL, NBR1, TRIM38, BMP15, TANC2, CBFA2T2, AKR1C3, GADD45A, ATXN1, BCL7C, APOE, FAM174C, CHRDL1, SLC5A6, ACO2, ATXN2L, CA12, NOTCH1, ZNF783, TALDO1, L1CAM, EDA,
MPIG6B, ADCY9, ECEL1, DZIP1, IGHM, DKK3, EPB41L1, HAB1, COPS8, ZWILCH, CYP2R1, CA5BP1, KIAA0753, ACRV1, HDAC6, DMTN, HLA-DRA, DSTNP2, BZW1, COL1A1, BFSP2, ACAT2, ERBB3, BATF, ALDH1B1,
AP1S1, EPOR, GNL3L, FCER1G, ITGB4, LAP3, ZNF813, CLDN18, CDS2, CALU, GSC2, TLL2, DDX52, ABI2, DGCR8, ELK1, ISYNA1, RAB3GAP2, RTN3, ATP6V0A2, CD58, APBB2, CREG1, C2CD3, GHR,
CORO1A, ARID1A, COG4, ZNF814, ACOX1, GABRA6, UBQLN2, ASPH, CALCRL, EI24, DHRS12, ABRAXAS2, MAP3K4, H2AZ2, TAF7L, GDF10, CDKN2A, GGA2, ITGBL1, FN1, TCP11L1, C9ORF38, TSPOAP1, CCND2, TAF1A,
SMC1A, PROS1, NFKB2, DCTD, GYPA, EDDM3B, IL6ST, ABCD3, COPZ2, CRH, DYRK2, MFF, GNAQ, GULP1, EDEM3, IFT74, CHRD, CR1, ADD3, MYNN, CPB2, ARSD, DST, GRTP1, NPAS2,
FBXL12, SLC25A14, FBXL14, CMPK1, BIN3, CCND1, RMC1, GNAI3, SPP1, PAGR1, DSG2, ETV5, GRK6, CCDC59, BAP1, KCND2, PNP, FAM53C, CA4, DR1, PTK2B, PTPRF, ATP6V0E1, WNT7A, MAP2K2,
MYDGF, GOLGA1, BRCA2, APMAP, CCNA2, SLC17A7, GTF2E2, CDK13, ZWINT, CYP1B1, CCKBR, ATP6AP2, CEP57, BTD, DNMT3L, CACNA1D, ZNF816, VCAM1, RC3H2, DPM2, ARHGAP28, CTSB, AP1S2, ADIPOR1, CHERP,
RANBP9, CLCN7, GNB5, FNDC3B, ZNF91, LAMA3, PDE3B, KLHL35, MTMR7, NAXD

Down-regulated or lower (264):
AARSD1, AASDHPPT, ABCA2, ACSBG1, ACTB, ACTR2, ACTR5, ACVR1, ADAM28, ADAMTS9, ADCY1, ADD3, ADGRE3, ADSL, AGER, AKAP9, AKT3, ALG12, ALMS1, ALOX5AP, ALX3, AMACR, AMH, AMIGO2, ANK1,
ANKRD12, ANKRD27, AOX1, AP1M2, AP2S1, APAF1, APPBP2, ARHGAP25, ARHGAP33, ARID4B, ARL3, ART3, ASIC2, ATP2A3, ATP6V0B, ATP6V0E1, ATP6V1D, ATXN3, AURKA, B3GALT1, BACE1, BBIP1, BCKDK, BCL2L10, BHLHE40,
BICD2, BIN1, BLCAP, BLK, BMP5, BMP7, BOP1, BRF2, BTN3A1, C1orf56, C2CD2, CACNB1, CACNG2, CAD, CADM4, CALML3, CAMK2G, CAPN3, CBX3, CCDC106, CCL18, CCL5, CCNH, CD209, CD47,
CD52, CD6, CD84, CDC14A, CDC14B, CDH11, CDH18, CDK5RAP3, CDKL5, CDKN1C, CDV3, CEACAM5, CENPE, CENPM, CES3, CHAT, CHIC2, CHL1, CHRNG, CLEC7A, CLN8, CNOT7, CNPY2, COA1, COBLL1,
COL10A1, COL5A1, COMMD4, COX11, CPSF7, CREB1, CROCCP3, CRY2, CRYBB1, CSPG5, CTAG2, CTSE, CX3CR1, CYB561D2, CYP1A1, DACH1, DAXX, DBP, DCAF7, DCK, DDOST, DDX18, DDX3X, DDX4, DDX43,
DEGS1, DENR, DICER1, DMAC2L, DNASE2, DSP, DUSP3, DUSP4, DYNC2LI1, EED, EFNA4, EHMT1, EIF1, EIF5A, ELF4, ELK4, EPHA3, EPHA4, EPHB1, EPRS1, ETHE1, EVI2B, EYA2, FAM13A, FBLN1,
FBLN2, FDFT1, FERMT2, FEV, FGF18, FGFR2, FHL1, FKBP1A, FLJ11292, FLRT2, FOSL1, FOXD2, FRAT2, FTSJ1, FXYD7, FZD1, GABRP, GABRR2, GAP43, GAPDH, GART, GFI1B, GK, GLOD4, GMIP,
GORASP2, GPAA1, GPATCH3, GPR161, GRAMD1B, GTF2A1, GTPBP4, H2AZ2, H2BC8, H3C8, HAX1, HBB, HCN2, HGF, HLA-DMA, HLF, HLTF, HOMER3, HR44, HROB, IFNA14, IFT81, ILK, JPT2, KCNK15,
KIF14, KNG1, KNL1, KYAT3, LBR, LINC00574, LINC01565, LPCAT4, LSR, LYRM1, LYSET, MAPKAPK2, MBD3, METRN, MVB12B, MYBL2, MYL9, NALF2, NENF, NIPSNAP1, NMT1, NOSIP, NR3C1, NUDT21, NUP133,
NUS1P3, OXCT1, PCM1, PLEKHH3, POLG2, POLR1HASP, PPAN, PSME2, QTMAN, RAB21, RAC2, RECK, RFX5, RPN1, RUVBL1, SCRN1, SGF29, SH3BP5, SLC25A46, SMAD3, STAT5B, TCERG1, TIMM17B, TIPARP, TMCO1,
TOP2A, TRAPPC6A, TSPAN3, TSSK2, UBE2L6, UBE3B, UBE3C, UTP25, VPS72, ZC2HC1C, ZNF395, ZNF839, ZNF84, ZNRF4
